CHEK1 knockdown 96h HCC515
Homo sapiens, Enrichr library L1000 Kinase and GPCR Perturbations

Set type: genes differentially expressed after knockdown, knockout, mutation or overexpression of the named gene
Resource: https://clue.io/

Up-regulated or higher (300):
PCDH11X KLHL11 ARK2N SLC25A42 GPR135 TBC1D22A CMKLR2 AFF4 PRDM13 ZFTRAF1 FGF12 AP5Z1 CORIN KCNC3 MAPKAPK5 ANKMY2 MAGEA8 ULK2 FOXE3 OMP TBX2 CTAGE1 SIGLEC6 MRM3 PPEF2
FBXO40 ZNF780B ANKRD26 ABCF2 RAVER2 RASGRF1 BPESC1 DCX RGS12 OR2F2 TESK2 EGR4 SCN11A ARHGAP24 CCT8L2 DUSP21 STARD5 DOP1B CLCN7 ZNF355P CFAP74 B3GAT1 C1orf105 RECK JAK3
TSPY1 HLA-DOA ZNF81 ZNF157 POLM TAF6 SCAND2P CDH4 IL17A RAD9A ASMTL-AS1 C5 ART4 PCDHGA11 CFAP46 NYX ESR2 CCNG2 PDE6H ZNF771 LOC100505960 SPATA1 GABRR1 RPS10 PIGP
PLA2R1 CDY1 H2AC15 ZBTB40 DBP PKIG ARFGAP1 HP PPP1R7 LPL PCDHGA9 METTL2B STEAP4 MCF2 LIG3 GATB MAGEB4 POLR1C CYLC1 DMC1 TAS2R14 KRT34 KRTAP4-7 WBP4 CAPN11
SFRP5 CDK7 PAX4 PROZ AKIRIN2-AS1 MLLT10 KIF24 KRT35 MCOLN1 ANGPTL8 GPR173 LOC100287387 TSSC4 CRYBA1 KRTAP9-9 KCNK15 ZNF614 GSTZ1 OR7C1 CT62 RPL27 EFNA2 PVT1 SLC4A10 OPRM1
RPL19 LINC00474 SLC12A4 SMG6 NIPBL HS6ST1 NRL NPHP1 LMTK2 ZNF407 RBMXL2 CFAP43 GADD45A POU2F2 AVPR1A MRTFA PHLDB1 LGALS13 GLP2R SENP6 ZSCAN12 GRIN2B DYNC1I1 MORC1 ADAM22
KCND1 GJA5 LINC00837 MASP1 ADRA1A SH2B1 TBKBP1 GLP1R RECQL5 LOC92249 DKFZP434C153 MTMR7 FBXO4 ATP1B4 HSD17B3 B3GALT1 CCDC22 SCN10A SYK SMIM8 PIN1P1 H2BC11 RAB6B TSLIG2 KRTAP5-8
USH2A WDR7 MAPK14 LRRC14 TFEB IL21 FOXF2 DRICH1 SEL1L LOC145678 MROH9 GSTM1 RELB PCDH11Y BTRC RAB28 POLR2J2 TIAM1 PCDHGB6 RPL9 ZNF268 POFUT2 NTN3 KAT2A ZNF205-AS1
PRY LRRC32 GNAT1 BPY2 SPRED2 MCF2L2 ABCC9 MGC13053 LRRC3 RIMS2 VN1R1 RHBDD3 PREX2 SCRIB IL20RA GALNS ACSL3 KCNQ4 TLL1 ASCC2 DNAJB12 CDC14A SEMA4G MAL LUZP1
GFM1 CTAGE11P ATP2B3 CBX8 PDPR SLC4A8 PPFIA3 SLC25A31 AZGP1P1 PON1 CCZ1 ADAMTS12 GNAT3 HESX1 IL9R AP4E1 ROS1 KRT37 IP6K1 PILRB LOC647070 TMA7 HS3ST3B1 CYP4F2 SPAST
MBD1 HTR4 KCNC2 HEXA SQSTM1 TSSK2 HEXA-AS1 OR2S2 GUCY2D ADAMTS13 HRH4 PKD2L1 CARTPT IL5RA DNAJA3 DDR1-DT PKLR ADGRV1 NSUN7 PSPN GATA2 H2AC4 TRMT61A SNAP25 PEX16
ULBP1 FRMD4B TRMO PGP ZNF638 NOD1 DNAJC15 EEF1A1 CHRD MCPH1 EXOC2 OSBPL2 GARNL3 CDK10 NMBR TAF7L PRX GNRHR NDUFA5 UCP1 PRPS1L1 GLT8D2 CCDC144A MDM2 ADGRE1

Down-regulated or lower (300):
CALM1, CEP83, ZNF41, CTSO, UCHL5, MAP1B, PMF1, GRIP1, KIR3DL3, SNX27, LMAN2, VWA8, THRAP3, UBXN4, PGK1, NMUR1, EEF1A2, CNOT1, DICER1, EZH1, LOC100128640, NTSR1, BTK, SAP30L-AS1, FLI1,
KIR2DL3, ZNF428, CD160, SERGEF, LOC57399, HOXB8, NDUFAF1, RABL6, FBP2, KIR2DL2, BEAN1, TCF20, NSG2, METTL13, KIR2DS5, STAT5B, PSMC1, SH3BP1, RARB, ADAMTS8, GDAP2, VIM, PCDHA9, C1orf21, KIFAP3,
CCDC134, SLC22A17, LILRB1, NCR1, FAM114A2, EVX1, GFOD2, SLC25A40, GLMN, SIRT5, NME7, PRPF4, TPI1, FAM182B, LOC646934, TRAF3IP3, MRPS12, KIF25, CHEK1, YES1, KLRF1, ASIC1, HABP4, STK38, CPAP,
PRORP, PPM1B, BAZ2A, ARHGEF15, PIAS1, SCGB1D1, ALG5, PRAMEF11, DDIT4, STMN3, DDX52, KIR2DS2, USP19, NOL6, PAK4, VIPR2, RPN1, QPCTL, TBX4, SPRY4, NOS1, NDST3, EMILIN1, KLHL20, EP400,
DCLK2, ADCYAP1R1, SLC4A7, CLN8, PRKACG, MAPRE3, OR2H2, TM2D1, LOC100130331, TARDBP, ALG13, NACA2, GPC4, XPO1, POU2F1, TLE1, DNA2, PDE10A, NPC1L1, MYOC, VDAC3, CNGB3, SPTLC2, DLX4, CNOT4,
PLAUR, NR6A1, MATN1, CSTF2, MCM10, DNASE1L1, BTN2A1, RGR, AAK1, PRDX6, GAP43, ADRB1, COPS8, LOC100294145, MIF, NCK2, FLOT2, GRIK4, KIR2DS1, MKLN1, WHRN, ZNF208, CIAPIN1, KLK13, GDF11,
DDR1, CDIP1, PTGIS, PLAT, CARM1, PTPN22, PRKAG2, CDC14B, SLC6A5, PRKAR2A, ACVR1B, SP3P, TMEM238L, CYP26A1, SZRD1, FGF16, EFCAB6, EYA3, HTN3, ADAM19, DUSP4, WNT10B, ZNF175, SUOX, CCDC85B,
FKBP4, ACKR2, NF2, OCLN, IRS4, ETV3, ADAM20, HNRNPL, SUPT20H, BCAR3, CSNK2A1, LOC729799, C22orf46P, RORC, MRPL20, DNAJB14, KRT18, TPO, ECH1, KRT32, ARID3B, DVL3, RNF41, GUCY1A2, LDHAL6B,
RUFY2, LAGE3, C14ORF56, RGCC, DNAJC8, TTC13, SLC25A4, MYL7, TEDC2, DTYMK, ZBTB7A, CNDP2, USO1, MTMR1, TPM3, CLCN3, MYOZ1, PPP1R26, ANKRD1, PRR4, TBL1Y, TIMELESS, DIP2A, PICALM, ATXN1,
PHF24, TSFM, CRYGA, HOXA2, DNM1L, SUPT3H, GPR31, PROS1, COG5, IER3, USP9Y, CLCNKB, OCM2, VKORC1, DNMT1, NUP214, METTL9, PPP4R1, PTPN14, OR52A1, TNFRSF13B, CRYGC, FMO6P, PCBD1, CORO2B,
LILRB3, ADARB1, PRSS1, LIPF, STX2, DAPP1, SLC16A10, C2orf68, ANKEF1, CSRP1, HERC4, PPP2CB, AKAP5, ZFHX3, ESRRB, MKRN7P, NT5E, KIF21B, FOXI1, AKAP8, GNL3LP1, CASP7, DGKE, POU6F1, GIGYF2,
TPMT, SUSD5, IL19, FEM1C, CTSC, TEX13B, DCLRE1B, CDHR1, CCKAR, DNAH2, TACC1, IL3, MOB1A, MYF6, PACC1, MYL10, SNTB2, KIR2DL4, IDH3B, TMEM120B, RAB3B, UQCR10, SBNO1, LOC100272228, TAS2R9
